MAP3K4
Homo sapiens, Harmonizome dataset LINCS L1000 CMAP CRISPR Knockout Consensus Signatures

mitogen-activated protein kinase kinase kinase 4. The central core of each mitogen-activated protein kinase (MAPK) pathway is a conserved cascade of 3 protein kinases: an activated MAPK kinase kinase (MAPKKK) phosphorylates and activates a specific MAPK kinase (MAPKK), which then activates a specific MAPK. While the ERK MAPKs are activated by mitogenic stimulation, the CSBP2 and JNK MAPKs are activated by environmental stresses such as osmotic shock, UV irradiation, wound stress, and inflammatory factors. This gene encodes a MAPKKK, the MEKK4 protein, also called MTK1. This protein contains a protein kinase catalytic domain at the C terminus. The N-terminal nonkinase domain may contain a regulatory domain. Expression of MEKK4 in mammalian cells activated the CSBP2 and JNK MAPK pathways, but not the ERK pathway. In vitro kinase studies indicated that recombinant MEKK4 can specifically phosphorylate and activate PRKMK6 and SERK1, MAPKKs that activate CSBP2 and JNK, respectively but cannot phosphorylate PRKMK1, an MAPKK that activates ERKs. MEKK4 is a major mediator of environmental stresses that activate the CSBP2 MAPK pathway, and a minor mediator of the JNK pathway. Several alternatively spliced transcripts encoding distinct isoforms have been described. [provided by RefSeq, May 2014] (NCBI Entrez Gene Database, 4216)

Link: https://ncbi.nlm.nih.gov/gene/4216
Set type: gene perturbation
Association: gene-gene associations by differential expression of gene A following perturbation of gene B
Measurement: gene expression by L1000 assay

Increased expression (250):
IFI27 AKAP12 FIS1 ALDH1A1 CD93 CXCL8 ANXA3 RARRES1 IGF1 CES1 OXA1L FHL1 NPIPB3 IFI6 SPRED2 APOLD1 SELE AREG VWF WDR7 IFI44L IFIT1 SFRP4 ZNF423 FXYD6
SPARCL1 CAV1 IRS2 MX1 MT1E OGA FAM107A ANO1 CAV2 PRTN3 ISG15 SORBS1 FBN2 CXCL1 TNFAIP3 NFIB MTUS1 ACKR3 COL14A1 COG7 ABLIM1 RGS5 LDB2 PLN CEACAM1
CHRDL1 SETBP1 LCN2 PDE4B RHOB FCGBP MT1X CXCL5 S100P ADD3 LGALS3BP CFD BIRC3 SLC12A2 MGP CREB3L2 ABCG2 PTGER4 PLVAP PTN MYO5C SOBP IRF9 NCAM1 ABAT
SLA THBS4 SVIL GLUL SPTBN1 OGN PLA2G2A CRYBG3 GOLGA8A MBD1 AOC1 CX3CL1 TRRAP ZBTB20 OAS2 PADI2 SHTN1 G0S2 BMP2 LYST CYP4F3 SULF1 NAV2 NOTCH2NLA HMBOX1
ALOX5AP ZBED2 PCSK5 CAPN3 LIPG CNN1 PLSCR1 ALDH1A2 CDO1 LBH GOLGA8H ENTPD1 KHDRBS3 ZKSCAN1 ARID4A GPX2 IFIH1 TADA2A A2M ATP1A2 MPHOSPH8 TCN1 TSPAN7 POLR2J TRIM22
ZFP36L2 AZU1 BHLHE41 PLAUR TGFB3 CASP2 SYNM STEAP1 SORD OAS1 ISLR NES IGFBP5 ASS1 UGCG CCN2 XAF1 LYN TGFBR2 UBA6 COX7A1 TTN SLC2A10 TGIF1 PENK
SQSTM1 MXRA7 DES DACH1 DPT ADGRL4 THPO AGTR1 KLF9 GPX3 FBLN5 PEBP1 MAOB MYOF OLFM4 HTR2B JAM2 ALDH7A1 ACTG2 TNS1 GPX1 TBX3 PHLPP1 MT1G CTSS
MT1M PDGFRL CCL4 IRS1 MYH11 CYTH1 RGCC ADAR FERMT1 ADIRF MT1F VEGFA NRCAM TIMP3 PARM1 CXCL3 SSR3 TACC1 GPR183 COQ8A PEG10 LCP2 PNMA2 PBX1 PCDH17
KLHL24 STOM MATN2 NCF2 AQP9 EEF1D EFNB2 GABARAPL1 SLC2A3 ISG20 TNFRSF10B CCND2 SOD2 ELANE UBR4 ADAMTS5 GATAD1 HBEGF AOX1 LAMC2 CXCL2 TARP AZGP1 ASAP2 TIE1
CRYAB EMCN NT5C2 MEG3 ABHD6 SLC16A2 ALDH1A3 GRK5 CSF2RB RASSF2 FOSL2 RIGI CDH5 CST7 BCL2A1 KCNJ16 NR3C2 ALCAM DIXDC1 CNTN1 SAT1 IFI44 HIPK3 TXNL1 CLU

Decreased expression (249):
SSBP2, HS2ST1, MAP7, AQP3, TMEM158, TCTA, HOPX, CXCL14, FZD2, ARNT2, MMP1, MAGEA3, CA12, PPP1R3C, CHST2, HOXC6, P3H2, SERPINE2, S100A9, SLC39A8, SPINK5, KRT16, KCNS3, USP7, PRAME,
NVL, RAB25, SPINK2, CD40, CLTB, TGFB1, GNAS, TMEM45A, QPCT, PMP22, PCSK6, CYP1B1, DNAJA3, DSP, HBD, OBSL1, GREM1, CALML3, PITX1, DEGS1, TPD52L1, PLA2G4A, KRT6B, H1-2, MB,
RRS1, MACROH2A1, LY6E, EFNA5, SDC2, MCUB, SPAG6, UXT, PLK1, AMIGO2, RHOBTB3, TM4SF1, VLDLR, RPS4Y1, TOX3, LUM, TFRC, PPL, CD59, TGFBI, HPGD, PIK3CA, CST6, S100A8, PRKD3,
KRT10, SMYD3, MAP3K5, SFTPD, DPP4, CRISP3, CGA, AMDHD2, LYPD3, HACD1, PAFAH1B3, SYNGR3, SFTPC, PLXNC1, SUB1, CPB1, POSTN, HLA-DQB2, SCARB1, SFTPA2, S100A7, INSM1, NNMT, ANGPT1, MMP11,
HOXB2, DHCR24, KRT17, BCL7B, PDZK1IP1, PRSS8, NUPR1, TMEM165, RAB9A, GNAO1, HSPA4, LEF1, GPC1, NDUFB5, CRIP2, PTMS, RIPK4, LAPTM4B, TIMM22, DLK1, HK2, PGRMC2, NTS, COMT, FST,
RWDD1, FOXD1, ATP1B3, FGFR3, PAX5, TSPO, EMID1, SSBP3, TFPI2, CYB5A, LOX, PRELID3B, RETREG1, THOC6, MAEA, WNT5A, SFTPB, APIP, NSG1, SLC6A8, DSG1, RANBP6, LAMP5, SLC3A1, PDPK1,
HS3ST1, MTCL1, FXYD2, EPHB6, SPRR1A, PDGFRA, JCHAIN, EPB41L4B, CALB2, ABCC4, RGS13, GRB7, PERP, ENO1, PRKAR2B, CD52, KCNK5, MLST8, ZNF395, KCNK3, SGK1, GRIA2, SHROOM2, DSE, SPRR2B,
LDHA, BCAT2, ST6GALNAC5, CNR1, LAT2, POU2AF1, UBE2E1, TFPI, PDLIM2, BTBD3, KLHDC8A, MDFIC, B3GAT3, ALDOA, IVL, COL1A2, LDOC1, GNA15, TPPP3, NDUFB6, GNG11, HSD17B2, CHAC1, MGLL, DSG3,
TPH1, BEX3, GALNT2, SERPINH1, FRZB, TMED3, KANK1, GCG, COL10A1, DRAM1, CD22, IL17RC, ZNF239, IKBKE, SMARCB1, SRD5A1, KRT6A, MARCKSL1, CD36, GPAA1, FKBP4, TTLL12, BCKDK, LOXL1, TBC1D9B,
PPM1H, GGTLC1, NRGN, WLS, MYBL1, GARS1, TENT4A, MAGEA12, KRT2, MGAT2, CCT8, SREBF2, INSIG1, DPM3, EFHC2, MYO6, FOXF2, CYFIP2, KRT1, HOXD1, MS4A1, EVPL, NRSN2, FSD1
